Organism: Homo sapiens
Source: Harmonizome dataset LINCS L1000 CMAP Signatures of Differentially Expressed Genes for Small Molecules
Set type: small molecule perturbation
Association: gene-small molecule associations by differential expression of gene following small molecule perturbation
Measurement: gene expression by L1000 assay

Increased expression (78):
- CRISP3 (cysteine rich secretory protein 3)
- IGFBP5 (insulin like growth factor binding protein 5)
- RCAN1 (regulator of calcineurin 1)
- SMAD3 (SMAD family member 3)
- VEGFA (vascular endothelial growth factor A)
- MXI1 (MAX interactor 1, dimerization protein)
- RRP8 (ribosomal RNA processing 8)
- COG5 (component of oligomeric golgi complex 5)
- IER2 (immediate early response 2)
- MT1X (metallothionein 1X)
- ZFP36 (ZFP36 zinc finger CCCH-type)
- ICAM1 (intercellular adhesion molecule 1)
- PHLDA1 (pleckstrin homology like domain family A member 1)
- ALDH1A3 (aldehyde dehydrogenase 1 family member A3)
- H2BC4 (H2B clustered histone 4)
- GADD45B (growth arrest and DNA damage inducible beta)
- JUNB (JunB proto-oncogene, AP-1 transcription factor subunit)
- PPP1R15A (protein phosphatase 1 regulatory subunit 15A)
- CD9 (CD9 molecule)
- LIF (LIF interleukin 6 family cytokine)
- F2RL1 (F2R like trypsin receptor 1)
- CCN1 (cellular communication network factor 1)
- EMP1 (epithelial membrane protein 1)
- ELF3 (E74 like ETS transcription factor 3)
- FHL2 (four and a half LIM domains 2)
- PDGFA (platelet derived growth factor subunit A)
- CFH (complement factor H)
- ADAMTS5 (ADAM metallopeptidase with thrombospondin type 1 motif 5)
- WEE1 (WEE1 G2 checkpoint kinase)
- FMO2 (flavin containing dimethylaniline monoxygenase 2)
- RGCC (regulator of cell cycle)
- CHAC1 (ChaC glutathione specific gamma-glutamylcyclotransferase 1)
- FOSL1 (FOS like 1, AP-1 transcription factor subunit)
- SOD2 (superoxide dismutase 2)
- ASPN (asporin)
- NR4A1 (nuclear receptor subfamily 4 group A member 1)
- IER3 (immediate early response 3)
- POSTN (periostin)
- STC2 (stanniocalcin 2)
- MYC (MYC proto-oncogene, bHLH transcription factor)
- SERPINE1 (serpin family E member 1)
- CXCL11 (C-X-C motif chemokine ligand 11)
- EGR1 (early growth response 1)
- FOSB (FosB proto-oncogene, AP-1 transcription factor subunit)
- APOLD1 (apolipoprotein L domain containing 1)
- MAFF (MAF bZIP transcription factor F)
- MME (membrane metalloendopeptidase)
- CLDN4 (claudin 4)
- ADAMTS1 (ADAM metallopeptidase with thrombospondin type 1 motif 1)
- ANXA3 (annexin A3)
- GEM (GTP binding protein overexpressed in skeletal muscle)
- MBNL2 (muscleblind like splicing regulator 2)
- HES1 (hes family bHLH transcription factor 1)
- FAM107A (family with sequence similarity 107 member A)
- TGFA (transforming growth factor alpha)
- HILPDA (hypoxia inducible lipid droplet associated)
- DUSP1 (dual specificity phosphatase 1)
- CHI3L1 (chitinase 3 like 1)
- KLF6 (KLF transcription factor 6)
- PHLDA2 (pleckstrin homology like domain family A member 2)
- RND3 (Rho family GTPase 3)
- EPCAM (epithelial cell adhesion molecule)
- SIK1 (salt inducible kinase 1)
- EPHA2 (EPH receptor A2)
- IL33R (interleukin 33 receptor)
- CHIC2 (cysteine rich hydrophobic domain 2)
- TNFRSF12A (TNF receptor superfamily member 12A)
- ZFAND5 (zinc finger AN1-type containing 5)
- KLHL24 (kelch like family member 24)
- SOX9 (SRY-box transcription factor 9)
- ATF3 (activating transcription factor 3)
- HCAR3 (hydroxycarboxylic acid receptor 3)
- PDLIM4 (PDZ and LIM domain 4)
- BHLHE40 (basic helix-loop-helix family member e40)
- CAV2 (caveolin 2)
- 1060P11.3
- EGR3 (early growth response 3)
- HBEGF (heparin binding EGF like growth factor)

Decreased expression (56):
KHDC4, CTSZ, APPBP2, RPS11, DNAJC12, COL7A1, CDCA4, PRKCB, SLC7A7, SPON1, AHR, CYP1B1, CPS1, TSPAN13, CAST, TOP2A, IGLJ3, MAP2K6, MAF, TLR4, RPL27A, CHGB, IGKV1-5, SRC, MXRA5,
AGR2, PAPSS2, IRS2, KIF18B, RHOBTB3, PIK3R1, TOX3, TPBG, VCAN, PBX1, ATP6V0E1, EIF5A, HSPA8, IGHD, THAP11, KCTD12, TSPYL5, MN1, BRCA1, NEFH, FLRT2, BASP1, PDXK, SELL, PRKCA,
RPL37A, TRAK2, JCHAIN, SPINK2, FLRT3, GJA1

Gene set: BRD-K75477256_-666_HEPG2_6.0_h_10.0_um
